# znf217 22593193 mda mb 231 gof human gpl570 gse35511

Organism: Homo sapiens
Source: Enrichr library TF-LOF Expression from GEO
Set type: genes differentially expressed after knockdown, knockout, mutation or overexpression of the named gene
Resource: http://www.ncbi.nlm.nih.gov/geo/

Up-regulated or higher (919):
ABCC3, ABHD12, ABHD4, ABI2, ABL1, ACAT2, ACER3, ACOT4, ACP1, ACSL3, ACTB, ACTG1, ACTN1, ADAM9, ADCK2, ADCY9, ADD1, ADGRG6, ADH5, ADSS2, AEBP2, AFAP1L2, AGPAT3, AGTPBP1, AIDA,
AK3L1, AKNA, AKT3, ALG14, ANK1, ANK2, ANXA1, ANXA11, ANXA2, AP2A2, API5, APMAP, APOLD1, ARFGEF3, ARFRP1, ARHGAP29, ARHGAP39, ARHGEF10, ASB8, ATAD2, ATF1, ATF7, ATG5, ATL1, ATN1,
ATP1B3, ATP2B4, ATP2C1, ATP5F1B, ATP5MJ, ATP5MK, ATP5PB, ATP8B3, ATP9A, ATP9B, B2M, BAG5, BARD1, BCAP29, BCL2L1, BCLAF1, BCR, BEND7, BICD2, BICDL1, BMPR1A, BOLA1, BRD1, BRD7, BRI3BP,
BTBD6, C11ORF48, C15orf40, C16orf89, C1QTNF9, C2CD5, C6orf120, C6orf15, CALM1, CALM3, CAMK2D, CAND1, CAPS2, CARD14, CARD19, CAV2, CBX4, CBX6, CCDC12, CCDC14, CCDC149, CCDC27, CCDC97, CCL26, CCNA1,
CCP110, CCR4, CCSAP, CCSER1, CD1D, CD40, CD63, CD68, CD99L2, CDC14B, CDC23, CDC27, CDC42BPB, CDC50A, CDCA4, CDCA7, CDK4, CDK5RAP2, CDK7, CDKN1B, CDS2, CELSR2, CENPF, CEP250, CEP95,
CEP97, CFD, CFL1, CGGBP1, CILP2, CIP2A, CITED2, CKS2, CLDN17, CLDN3, CLEC3B, CLIC3, CLN8, CLTC, CLU, CMTM6, CNIH4, CNKSR3, CNOT2, CNPY2, CNTLN, COA4, COA6, COCH, COMMD10,
COMT, COPS6, COPS7A, COPS8, COQ4, CORIN, CORO2A, COX16, CPSF2, CPSF6, CREBBP, CREBZF, CRNDE, CSF2RA, CST6, CSTB, CTIF, CTNNAL1, CXADR, CYLC1, DAZAP2, DBIL5P2, DCPH1, DDIT3, DDX11,
DDX24, DDX42, DDX50, DENND1B, DENND5B, DHFR, DHX35, DIDO1, DIPK1A, DISP2, DKFZP586I1420, DLC1, DMAC2L, DNAJA1, DNAJC14, DNAJC21, DNAJC25, DNAJC25-GNG10, DNM1, DNMT3A, DNTTIP1, DPY19L2P2, DSC2, DTHD1, DTL,
DUSP16, DUT, DYNC1H1, DYNLL1, DYRK2, ECT2, EDF1, EEF1AKMT2, EEF1B2, EEF2, EFNA5, EGLN1, EHD1, EIF1AX, EIF2B2, EIF4A1, EIF4B, EIF4E3, EIF5, ELF3, ELF4, ELFN2, EMP1, EMP2, ENAH,
ENO2, ENTPD6, EP400, EPB41L4B, ERBB3, ERC1, ERLIN2, ERN2, ESYT1, ETFRF1, EXO1, EXOC5, EXOC6, EXOC8, EZR, F13A1, F2R, FAM133A, FAM169A, FAM199X, FAM85A, FARP1, FBLN1, FBLN7, FBXL17,
FBXL18, FBXL3, FBXO6, FBXW2, FCRLA, FDFT1, FGD2, FGFR3, FHL1, FKBP11, FLJ34208, FLNB, FLVCR2, FNBP1, FNDC3A, FNTA, FOXN3, FPR1, FRAS1, FSTL1, FSTL3, FTH1, FTH1P5, FUBP1, FUBP3,
FUT1, FZD2, FZD7, GAPVD1, GASK1B, GATA3, GBA1LP, GCGR, GCNT1, GEM, GFM2, GGN, GID8, GJB3, GK5, GKAP1, GLIPR2, GLRB, GLYR1, GMEB2, GNAQ, GNAS, GNG5, GOLM1, GPATCH1,
GPATCH2L, GPD2, GPRC5A, GPRC5C, GPRIN1, GPRIN2, GRHPR, GRK3, GSG1, GSKIP, GTF2H2B, GUSBP4, GXYLT1, GYG1, H1-0, H3P6, HACD2, HACE1, HBB, HBS1L, HCG_1749005, HEBP2, HECTD2, HELQ, HGD,
HGSNAT, HLA-DRB4, HM13, HMBOX1, HMGXB4, HNRNPC, HNRNPDL, HNRNPH1, HNRNPU, HPF1, HPSE, HS2ST1, HSDL2, HSPA8, HSPD1, HVCN1, HYCC1, ID1, IDS, IFI27L2, IFNLR1, IFRD1, IGF1, IGFBP7, IL13RA1,
INPP1, INPP5B, INTS6, INTS7, IPO7, IRX1, ISCA1, ITGB1, ITGB4, ITPA, ITSN2, IVD, JPT1, KATNA1, KDM4B, KIAA0825, KIF1A, KIF20A, KLC1, KLHDC8B, KLHL42, KLHL6, KNL1, KPNA2, KPNB1,
KRAS, KRT18, KRT7, KRT8, KRT80, KRT81, LAMA5, LAMP2, LANCL1, LARGE2, LARP4, LARS2, LASP1, LCAT, LDHB, LETM2, LIMA1, LIN7C, LINC00467, LINC01590, LMBR1L, LOC100130097, LOC100233156, LOC100287407, LOC100288675,
LOC100289049, LOC100289187, LOC100289465, LOC100506465, LOC100506844, LOC100507345, LOC100509961, LOC254896, LOC390616, LOC642852, LOC646756, LOC652231, LOC653972, LOC728353, LOC728643, LOC729224, LOC730092, LOC732199, LPAR1, LPAR5, LPCAT2, LRP6, LRRC19, LRRC37A5P, LRRFIP2,
LYRM2, MAGEF1, MAGI3, MALT1, MAP1B, MAP3K20, MAP3K4, MAP6D1, MAPK1IP1L, MARCHF9, MARK3, MARS1, MARVELD2, MAX, MBTPS2, MCAM, MCOLN3, MCPH1, MDFIC, MDK, MEGF6, MFAP3, MGAT2, MGAT4B, MICAL2,
MICU1, MICU2, MIS12, MISP, MMP16, MMP21, MMRN2, MNAT1, MON2, MPST, MR1, MRC2, MRPL16, MRPL51, MRPL55, MRPS16, MRPS25, MRPS27, MRTFB, MSMO1, MSRB2, MSRB3, MT-CO1, MTHFD1L, MTO1,
MTRF1L, MUC1, MUC5AC, MUS81, MXD3, MYEF2, MYH10, MYL6, MYL9, MYLK, MYO1C, MYSM1, MYT1, MZT2B, N4BP2L2-IT2, NAA40, NABP1, NACA, NACC2, NCAPD2, NCOA5, NDE1, NDUFA11, NDUFC1, NEK2,
NEK6, NEMP1, NENF, NEURL1B, NHLRC2, NIBAN2, NIN, NINJ2, NIPSNAP3A, NIPSNAP3B, NLGN1, NLRP2, NMU, NOTCH1, NR3C1, NR6A1, NSD2, NT5C, NT5DC1, NTF3, NTMT1, NUCKS1, NUDT16L1, NUP107, NUP210,
NUP58, NUP88, NXN, OCRL, OGFRL1, OR7E14P, ORAI2, ORMDL2, OTOF, OVOL2, PA2G4, PABIR1, PAFAH1B1, PAG1, PALM2AKAP2, PANK2, PAOX, PAPOLA, PAQR4, PARP2, PARVA, PASD1, PBRM1, PBX1, PCMT1,
PCNX1, PCNX4, PCSK7, PCSK9, PDLIM4, PDS5B, PDXK, PDZD8, PEDS1-UBE2V1, PERP, PEX16, PFDN4, PFDN5, PGBDF, PHF19, PHLPP2, PHPT1, PIANP, PIGC, PIGG, PIK3C2A, PITX2, PKP2, PLAC4, PLBD1,
PLEKHA5, PLSCR4, PNMA2, PNMA8A, PNPLA3, POFUT4, POLH, POLN, POLR1D, POMZP3, PON2, PPDPF, PPM1A, PPP2CA, PPP2R5C, PPP2R5E, PPP6C, PRELID3B, PRICKLE1, PRKAA2, PRKAR1A, PRKCA, PRKCZ, PRKRIP1, PRKX,
PRNP, PRO1082, PRPF38B, PRX, PRXL2C, PSEN1, PSMA3, PSMA7, PSMB4, PSMC2, PSMD5, PSME3IP1, PSMG3-AS1, PTBP3, PTGR1, PTK6, PTPN9, PTPRG, PTTG1IP, PXK, PYGO2, QKI, QRICH1, RAB11FIP1, RAB15,
RAB21, RAB32, RAB5IF, RABL2A, RAD23B, RALGPS2, RANBP1, RANBP3, RAP1B, RAPGEF6, RARRES2, RASA3, RASGEF1C, RASSF9, RAVER2, RBL1, RBM15, RBM25, RBM3, RBM39, RBMS2, RCOR1, RDH11, RDM1, REEP5,
REPIN1, RETREG2, RHEBL1, RHOA, RHOBTB3, RIMBP2, RIN3, RMI1, RNF112, RNF114, RNF125, RNF146, RP11-298P3.3, RPL10P10, RPL11, RPL12, RPL18, RPL22L1, RPL29, RPL3, RPL36AP52, RPL38, RPL7A, RPRD1B, RPS14,
RPS17, RPS19, RPS20, RPS25, RPS27, RPS3A, RPS5, RSAD2, RSPRY1, RTL6, RUFY2, RUFY3, RUNX2, RXYLT1, RYBP, S100A2, SAMHD1, SAP30, SCAMP1, SCLY, SDE2, SDR42E1, SEC22A, SEC22C, SEPTIN2,
SETBP1, SF3A1, SFSWAP, SGCG, SGPP1, SHANK2, SHISA3, SIPA1L1, SKP1, SLC16A14, SLC17A2, SLC25A1, SLC25A24, SLC2A3, SLC2A4RG, SLC38A7, SLC39A11, SLC39A9, SLC40A1, SLC44A2, SLC48A1, SLC6A8, SLC71A1, SLC71A2, SLC9A6,
SLCO4C1, SMARCE1, SMC5, SMUG1, SMYD2, SMYD3, SNAP29, SNAP47, SNCG, SNORA64, SNW1, SNX12, SNX14, SNX3, SNX5, SOCS4, SOS2, SP2, SPATC1L, SPCS2, SPEF1, SPIN1, SPN, SPNS1, SPOP,
SPTAN1, SPTLC1, SRSF12, SSH2, SSX2IP, STARD8, STAU1, STK10, STK17B, STMP1, STOM, STOX1, STRAP, STRN3, STX16, STX17, SUCLG2, SUGP2, SURF1, SURF4, SUSD1, SVEP1, SYNE3, SYT17, TAB2,
TAF6, TAF9B, TAPT1, TARDBP, TASOR, TBC1D5, TBC1D9, TBCE, TBL1XR1, TCF7L2, TCP1, TDH, TEF, TES, TFCP2, TGFB2, TH, THAP9-AS1, THRB, TIGAR, TIMELESS, TIPE1, TJP2, TJP3, TMA7,
TMBIM6, TMED8, TMEM132B, TMEM140, TMEM150C, TMEM192, TMEM242, TMEM245, TMEM268, TMEM38B, TMT1A, TMX1, TNFRSF12A, TNIP2, TNRC18, TNXB, TOP1, TOR1A, TOR4A, TP53RK, TPD52L2, TPT1, TRAK1, TRAM1, TRIM14,
TRIM29, TRIM32, TRIM59, TRIM78P, TRIP6, TRPC1, TSC22D1, TSFM, TSPAN2, TSPAN31, TSPAN9, TTC12, TTC23, TTC7B, TTC8, TTF1, TTLL9, TUBA1B, TUBB2B, TUSC3, TWF1, TXLNGY, TYRO3, TYSND1, UBC,
UBE2C, UBE2D3, UBE2J1, UBE3A, UBR7, UGCG, UGT2B15, UHRF1, ULK4, UNC13C, UQCC1, UQCR10, UQCRC2, USH1G, USP32, USP7, UST, UTRN, UTS2, VANGL1, VAPB, VAV1, VKORC1L1, VTA1, WAC,
WDR26, WDR82, WIPF2, XPO6, YBX3, YTHDF1, YWHAB, YWHAE, YY1, ZBTB18, ZBTB43, ZC3H14, ZCCHC24, ZCCHC4, ZCRB1, ZDHHC2, ZFAS1, ZFP41, ZFP90, ZFYVE21, ZNF117, ZNF135, ZNF217, ZNF234, ZNF367,
ZNF37A, ZNF385B, ZNF395, ZNF423, ZNF43, ZNF471, ZNF493, ZNF519, ZNF546, ZNF583, ZNF585B, ZNF626, ZNF630, ZNF665, ZNF671, ZNF675, ZNF738, ZNF85, ZZEF1

Down-regulated or lower (915):
SH3BGRL, GLI3, LOC285359, DPH6, PTGER4, ANKS1A, WDR46, LOC401074, CALU, SLC12A2, JARID2-AS1, NDP, MRI1, EXOC2, RNMT, SFXN3, TMCC3, GM2A, CCDC171, TESPA1, AKIRIN1, RAP1GAP2, PIAS2, RRP36, PABPC4,
MYOT, DAPK3, LRRC2, GRIK2, DDO, NR3C2, NUDT4, ATP1B1, RORA, TLE3, C1orf54, CEP76, KHDRBS3, MIR99AHG, STS, PPARGC1B, DNAJC10, LOC415056, REV1, AK5, PI3, FYTTD1, CD300LG, TRIM34, CYTH1,
GLT8D2, SOCS5, LOC100287076, EDN1, METTL25, TPRG1L, CARMIL1, ATAD3A, IGF2BP3, LOC642361, ARG2, ZNF521, EHD3, HLF, AHDC1, CLDND1, FBXO11, DENR, LOC100505759, UROD, PSMG4, TNIK, MEF2C, YIF1A, CDC42EP3,
POLR1HASP, MTIF2, ARL1, SBNO1, POLR3B, LOC100507237, NRXN1, PODXL2, VPS16, BABAM1, TIMP3, CT55, NOC4L, SLC35E2A, METTL4, LSG1, ARHGEF7, ACTR2, BNIP1, TCEAL1, USP25, FNDC4, ITGB2-AS1, LY6G6F, JARID2,
TIFA, LOC100130938, VIP, STRN, ATG2A, POU5F1P4, TTC31, DNAJC8, PHACTR1, TRAV12-2, LOC100506234, SLC7A2, MED17, MTERF2, CASP4, YTHDF3, ZNF837, C19orf53, NAMPT, ZNF589, MUTYH, CC2D1A, NUAK1, PALM2AKAP2, CHST10,
SLC52A2, AMPH, ADAMTS12, YIPF4, UQCC6, DOCK10, SYNJ2, HS3ST3B1, LGALS8, MMAA, MCEE, SSR1, C5orf24, TMEM109, 4732456N10RIK, AKR7A2, ZNF451, FAM131A, CTU2, FMO3, SLC8A1-AS1, RBM20, SALL1, ZSCAN26, ITPR3,
RBM19, SYNCRIP, ALDH5A1, DNPH1, LYRM7, EFHD2, PEBP1, RNF14, MRPL19, PDE6D, KCNK1, LOC100506130, GPBP1L1, ELL, CPEB3, NEDD1, ANKMY2, AZGP1, TRAF3IP3, MRPS10, OXNAD1, ATP4A, ORMDL1, MGC2889, MIB2,
CMAHP, PRDM12, MOGS, CLIC2, PDIA6, DDX49, SLC22A23, NAA80, ILRUN, H1-3, SOS1, PDCD4, SPG7, CENPBD1P, CXCR4, DNASE2B, NFKBIE, AKAP8, CDK6, HLA-DMA, PXDN, TNFRSF10D, PELO, DCTN1, FNDC10,
SYNE1, FAM13A-AS1, SLC35E1, KLF3, GGCX, UGT2B28, TMEM80, COG3, CCSER1, DLEU7-AS1, CHERP, RHOJ, DOP1B, KLHL7, DNAJB1, INO80B, LRRC40, NAA25, H2BC12, BNC2, SNHG12, PRKD2, TSLIG3A, CD74, PCDHB6,
CDK10, MACROH2A1, RABEP2, COX4I1, INAVA, TMEM45A, ACAA1, PRLR, NFXL1, ADTRP, ASXL2, LCP1, ALDH1A3, CARINH, ATP6V1C1, OGFOD2, EEF1E1, RBM26, GORASP2, PHTF1, NDUFAF7, STAT1, NAV1, DDA1, AFF3,
GLRX, ITPR1, TFG, ZNF155, TLR4, LINC00518, HCG11, ADORA2A-AS1, SAA3P, MRPS30, MRPL30, LOC100288490, SPEN-AS1, PSPH, SLC26A7, LRRC37BP1, CTSF, SNAP25, DYM, GATA4, MYCT1, LOC100289610, MAFG, CTPS2, TTC7A,
HSD17B14, CLEC4C, TNFRSF10B, TMEM64, EIF3E, SLC51B, PAPOLG, DXO, CLDN18, OSBPL9, PCDH7, CPNE2, RP1-21O18.1, GSTK1, NAPA, PLG, SNIP1, GCDH, SLC16A2, CAMKMT, CREM, LINC01138, CPEB1, H4C4, MYC,
NFYA, LOC100289026, COL25A1, SERPINB8, ZMYM6, MOCS1, SMCO4, HOXA10, OPLAH, MCUR1, LMO2, MAFF, NCOA2, PITPNA, LPXN, CCDC32, BOP1, ENPP2, GCN1, APBA2, TANK, LACC1, ADH7, NT5E, CALHM6,
OR10H1, SAMD5, GFUS, POLR3G, HCFC1R1, SZRD1, MAML2, CNOT9, ARRB1, MPPED2, RAB11FIP5, H2-M10.5, NPL, RGS4, OOSP2, IGLV3-19, 6330549D23RIK, MTMR14, WT1, RC3H1, CCL28, POLR1H, HORMAD1, NT5DC2, ZDHHC8,
PYHIN1, DBN1, PAGE5, APLF, GLMP, ZER1, CCNT2, DPY30, PARK7, ABHD17B, SPACA1, SRGN, CCZ1B, ZNF697, WDR44, HCG18, STIL, NRDC, LAMA2, YAP1, ADAMTS9, INPP4B, AMMECR1, PYGO1, STC2,
PPM1H, MAP2K2, DPH2, RNF31, CLUH, BRK1, CATSPERT, REX1BD, MRGPRX4, PCF11, WIZ, RLIG1, C10orf71, NUDCD1, SMIM19, PCBP1, SP110, PEX13, MAGEC2, IWS1, FGD1, TMED4, SELENOO, PTOV1-AS1, MCRIP2,
CENPS, FBXO31, H2BC9, LOC100506761, MLYCD, FRMPD3, SPRN, ACOT7, TRPS1, WIPI2, TMEM25, ONECUT2, CSNK2A1, GPR37, GSDMC, MRPL40, CSHL1, DNMT3A, ALDH2, APOBEC3F, ENDOD1, GPR87, SEPSECS, RHOQ, AMPD2,
FAM43A, FOXJ3, LOC100505609, MAST4, AKAP13, PPP2R1B, ALKBH7, MALRD1, INSC, SCARF2, WIPI1, PXDC1, EIF3C, FBXL18, CDK17, SND1, LRRC43, SDCBP2-AS1, PCGF3, ZNF561, BRAF, MTHFSD, BTN2A1, CNOT8, BZW2,
CSGALNACT2, H2BC3, ATP9B, TRIT1, EXOSC4, PTS, CEP250, LOC100505875, LYPLAL1, SMARCA4, PARP8, TRAPPC2L, UTP11, PBXIP1, RP6-213H19.1, KHDRBS1, ALKBH2, ATRAID, ARHGAP24, LINC02915, SCML4, TXNDC9, LOC730004, ZNF710, LOC283887,
RNF180, COMMD5, TMCO2, DNAH14, CHST2, C21orf91, DDI2, SESN3, FHIP1B, EZH1, LOC401312, MBTPS1, FABP4, RPP40, ZCCHC17, TDP2, UBE2D4, HMGN5, SPEN, THAP10, GCNT2, AIMP1, CIB2, CHST11, ODR4,
YTHDF2, THOC5, SLC17A4, ZNF428, ACOX1, WASF2, LOC728269, MACO1, CLIC4, SPEF2, ANG, H4C8, PTPN2, EVI5, APPL2, AR, PRY, TAGLN3, SPTBN1, BEX5, LOC728377, DOCK9, ABHD10, THBS1, PABPC1,
PGLS, FSCN1, REL, TTC4, NACC1, GOLGB1, DERL1, PEG10, SDCCAG8, CLTC, LOC100507547, SNHG9, BNIPL, GALNT14, IGFBP3, DSCAM, EML3, RNF19B, PTPRF, TMEM65, IL7, COL3A1, NELFE, DAPK1, LOC643085,
TMEM163, DORIP1, ZSCAN9, ZNF438, SLC28A3, SHANK2, LOC100506288, SSX2, RNF144B, DESI2, FARSA, 4833423E24RIK, GEMIN6, NEDD9, NOP53, ALG12, ZNF300, CLEC12A, CYRIA, TMEM74, RASAL2, BRD4, ODF2, PFDN6, POLR2J4,
FKBP1A, MARCHF5, STX10, SRD5A3, ADAMTS6, TXNDC17, SLIT2, VCP, BNIP3L, AK2, MARCHF1, BTNL8, DNAH5, PCAT6, PHLDA1, PIK3AP1, DNAJC11, ELOA, SNAP23, KDM2A, DNASE2, SLC38A5, HTR2C, UNC13C, RMDN2,
RPRD2, ZDHHC17, GAGE12I, TPMT, PGCKA1, PEX39, PRKCB, PURB, SUCO, C6orf136, SYF2, PAPPA2, HMGA1, LOX, NBN, PIK3CA, NELL2, IDS, CNPY3, SBSN, LRATD2, TRIM65, PICALM, PDGFD, IL33R,
DEPTOR, GJA1, MAGEB2, ICAM1, MYO9B, ZNF7, TMEM50A, MCOLN1, RAB5A, GOLGA8B, BTG3, CRYZL1, PANK4, CHMP3, ITSN2, CERS5, SMAP2, FMNL2, CAMK2N1, TMEM108, MIPOL1, CRTC2, VRK3, TAF2, MYBPC1,
LOC100132116, NUDT3, EIF5B, RBMX2, MAFG-AS1, LTA4H, BLK, WDR43, RABGGTA, ASB3, MTCP1, NXF2, LOC642533, DDOST, IL1RAPL1, TSTD1, MAPK13, VMN1R178, C9orf72, ANKRD36BP2, HOMER1, PCDHGA8, LINC-PINT, URB1-DT, NPHS2,
RNF135, NLRP1, POMGNT1, CHD2, LRCH4, RASA2, ADI1, LIPT1, CNDP2, STX12, SENP5, CTC1, MPHOSPH6, HDDC2, ODC1, LOC96610, CCNYL2, RPS6KA1, DLAT, BAG6, C7orf33, ELOVL1, TRAC, PPTC7, HMGCLL1,
HHLA2, KDM2B, COP1, PRKD3, GSTO1, KAT6B, ANKRD13B, SLC66A1, TPD52L3, SRPRB, LINC00355, PTK7, BRF2, CALD1, PDK3, TERB2, EBNA1BP2, CEP89, OR2W4P, ABCF2, AP1AR, SRSF8, ZMAT3, PRO1621, CYP2R1,
MACIR, PLAC9, ARMCX1, DNAAF1, NDUFV2, SPINK1, EPHA6, DUSP4, KPNA5, NDUFAF4, HUS1B, TSEN34, FKBPL, NAT2, DDX1, ANAPC10, DPYSL4, CDC27, GAGE12D, MPV17, TUBB, GOLGA8DP, TMEM205, NAPG, GNG11,
ZNF551, SERP1, SPR, ATP7B, PTP4A2, CROCCP3, CTSC, SLC36A4, MCL1, MRPL34, ZNF396, CAMTA1, CDH18, MEAF6, ZFP367, HHIP, SLC25A42, MBNL3, PLEKHH2, DOK4, LYPLA1, OSTC, GET3, CARD16, PPIL2,
MYPOP, COX7B2, PARP11, BCCIP, ZNF805, CEPT1, NRSN2, APOM, TRMT1, GALNT18, ITSN1, RAB35, RBBP4, TRIM27, LY96, MMADHC, NXF3, KLHL29, NKAIN3, EFCAB14, EGR1, PAPPA, CCNL2, OFD1, RGMB,
NAP1L1, PDE4DIP, C1orf21, RIT1, MREG, NSUN4, PUM2, PRDX2, FRAS1, MMP1, PTRHD1, LOC728340, FGD6, GRB2, AP1M1, TMEM243, CISD1, PAQR3, COX5B, VARS2, SQSTM1, DAXX, PLAA, VAMP3, SGK3,
VCAN, STOX2, SERINC2, EPHX2, PWP1, FASTKD4, CD8B, OR2A9P, SLC24A2, GULP1, CYP2J12, G3BP2, FAHD2A, LOC541471, TRBC1, AOX1, UTP23, ATP6V1B2, ALG11, PEAK1, CDK2, ADAMTS1, FEZ2, LINC00240, ROBO4,
ENTPD4, DUSP22, ZNF280B, SPRED2, CCNY, ORAI1, CMPK1, ANOS1, YIPF2, TIAL1, DUXAP9, INHBA, HDAC9, BLOC1S5, CYB5R2, BTD, MS4A1, SGK1, MAP1LC3B, TBX3, PRKCE, COPA, DNAI4, H2BC5, RNF181,
FAF1, FMN2, EGFL8, H2AC19, IKZF5, SPG21, PPIP5K2, CCDC38, ING1, MAP2K1, ADGRF5, CLPX, CDAN1, LRRC28, KHSRP, DENND4A, AUP1, COL22A1, PELI1, BCL6B, MMP3, VPS11, TTC32, HSD11B1, NUDCD3,
DCAF13, AP4B1, YES1, ZNHIT6, DTX2P1-UPK3BP1-PMS2P11, EDAR, IGFBP1, ELMO1, ZFTRAF1, CFAP54, POLR1C, RAB11B, PEF1, NFYC, FRMD5

Study: GSE35511
